Set: EPHB4 knockdown 96h PC3
Species: Homo sapiens
Database: Enrichr library L1000 Kinase and GPCR Perturbations
Set type: genes differentially expressed after knockdown, knockout, mutation or overexpression of the named gene
Resource: https://clue.io/

Up-regulated or higher (300):
ABCB9, ABCC9, ABHD17B, ACE, ACSBG1, ACTB, ACTL7A, ACTL7B, ADAM3A, ADAMTS12, ADAMTS20, ADCY2, ADRA1A, ALPG, AMELY, AP3D1, APC, APEX1, ARHGAP1, ARHGEF2, ARHGEF7, ARL2BP, ATG13, ATG4A, AVPR1A,
AVPR1B, BACH1, BANF1, BCL9, BRDT, BTN2A3P, BTRC, C14ORF56, C2orf42, CA5A, CADM4, CALY, CAPN11, CAPN5, CBL, CD180, CD3G, CD63, CDC5L, CDH6, CDK3, CDX4, CEACAM21, CETN1, CHST4,
CIITA, CLEC16A, CNOT3, CNTN1, CPAP, CRYBG2, CSH1, CSH2, CSHL1, CSN1S1, CSN2, CYLC2, CYP2A7P1, CYSLTR1, CYTH3, DAG1, DAPK3, DCAF13, DCAF15, DCTN1, DDX24, DDX25, DGKQ, DKFZP434A062, DLGAP2,
DNAAF8, DRD2, DSTYK, DYRK1A, E2F2, EEF1B2, EEF2, EIF2B1, EIF3E, ELL, ENGASE, EPB41L5, EPM2A, ERCC4, ETV6, FEM1B, FFAR3, FOXD3, FRMD4B, FSHB, GAB1, GALR3, GDF15, GDF3, GH1,
GK2, GLE1, GLI3, GNA12, GPR15, GPR31, GPR75, GRIA4, GRIK4, GRIN1, GRIP1, GRK4, GRM2, GSG1, GTF3A, GUCA2B, GVINP1, HCN4, HESX1, HIF1AN, HMHB1, HOXA2, HOXA4, HOXA6, HPS1,
IBA57, ICOSLG, IGHV5-78, IKZF1, IL1RN, IL6R, ILRUN, INPP5B, INSRR, IRF4, IRGC, ITGB1, IZUMO4, KCNAB2, KCNE2, KEAP1, KIF3C, KLF15, KRT24, KRT32, KRT8, L1TD1, LCP2, LDAF1, LIG4,
LIMD1, LINC02249, LOC100130741, LOC440792, LOC730101, LOC79015, LRRK1, LRRN2, LY9, LYST, MASP2, MBD2, MBNL3, MED25, MED4, MFAP3L, MFN1, MIP, MLL4, MSC, MSH4, MTMR10, MTNR1B, MTRF1, MYCN,
MYCNOS, MYO15A, MYO5A, NAGPA, NEU3, NOS3, NUS1P3, OBSCN, ODF1, OR12D2, OR7C1, OSBP2, OSER1, PABPC1, PAK1, PAPOLG, PAX5, PDIA2, PDZD7, PEX5, PGK2, PHACTR1, PHAF1, PKDREJ, PLAA,
PLEKHM1, PLSCR2, POLR2J4, POM121L2, POMP, PPP2CB, PPP4R2, PPP4R4, PRM1, PSORS1C1, PWAR5, RAB6B, RAG2, RANBP3, RAP2B, RASSF9, RBM19, RDH8, RELA, RESF1, RGS12, RIN3, RMC1, RNF123, RNF185,
RNF31, RPIA, RPL22, RPL29, RPL36, RPS25, RPS7, RRAGB, RREB1, RUNX1, SAFB, SAFB2, SART3, SBF1, SCN8A, SH3GL1, SH3PXD2A, SHCBP1L, SHOX, SLC19A4P, SLC28A3, SMNDC1, SOCS6, SP2, SPICE1,
SPIN2A, SPSB1, SSUH2, SUPT7L, TBC1D17, TCP11, TEX28, TNFRSF13B, TNFRSF8, TNFSF18, TNP1, TNRC6B, TP53AIP1, TPT1, TPTE, TRIM17, TRIM46, TRIM48, TRMT44, TRPC2, TRPM1, TSBP1, TSKS, TSSK1B, TULP2,
UBAP1, UBQLN3, USP12, USP19, USP4, UTF1, VPS41, WBP11, WDR26, WIPI2, WT1-AS, XIST, YWHAE, ZBED4, ZC3H3, ZFAND3, ZFTRAF1, ZNF174, ZNF200, ZNF208, ZNF257, ZNF280B, ZNF473, ZNRF4, ZZEF1

Down-regulated or lower (300):
H4C6, HNRNPA2B1, PREX2, LOC100131298, CEP290, B3GAT3, POFUT2, RPN1, CCR3, WDR55, OR1A2, ZNF355P, RFX3, NSUN7, LOC100272228, CLUL1, ANKMY1, ARHGAP24, MAGEC3, LRRC75B, CYP39A1, OR1D2, COPS6, ECE1, WRNIP1,
OR1A1, KIF24, TRPC1, ALDOAP2, KHK, KRT38, TAAR5, REST, TAS2R13, SSB, CCZ1, PEAK1, TUBB7P, CCDC121, SEMA4G, MOG, HAUS7, ZMYM6, ASMTL-AS1, AMBN, DAPK2, DUS4L, RPS6, NYX, PTPN9,
CCDC30, SPAM1, SLC6A16, RAVER2, PLA2R1, PPP1CA, REG1CP, CCDC57, CHRNE, RPL13A, CDC25C, CBX8, TRADD, ELOVL5, B4GALT7, RASGRF1, CXCR5, SS18, GLRA2, CYCS, PPIA, OPRM1, TRPV5, RPL17, SIM1,
SPATA6L, AVP, BMP8B, ATP8B3, PRKN, FSTL4, DLGAP1, AMELX, TOP3A, SYPL1, TUT1, LILRA3, FASTKD2, COL4A4, TMEM209, KCNA2, ZNF214, ADRB3, CFAP43, MEOX2, MBOAT7, CDC40, BARX1, RPL11, KIAA0586,
NPHP1, L3MBTL1, STAMBP, GNAT3, NOX3, CCDC144A, PDE11A, PKD1L1-AS1, OR2J2, CEP112, BPNT1, PCDH11X, ANKS1B, LRIT1, KIFC3, MINAR1, FGF18, RPS3A, RAB40A, ZNF157, OPRL1, CXCR3, TMED7, DOLPP1, B9D1,
ZSCAN12, CFAP74, LOC1720, MTNR1A, SCTR, PBOV1, GGTLC2, HYAL4, IBTK, OR2W1, LOC100287387, GTF3C3, OR3A3, AKAP6, SLC2A8, GPX5, ZNF471, CACNA1I, FGF23, SNRPD1, MRM1, JAK3, LINC00474, FOXD2, OR7E87P,
MFAP3, ENO1, RGS6, CD5, NUDT7, IL12B, ROM1, NOS1, GPR107, KPLCE, PKLR, BLZF1, ADAM7, PKM, GNRHR, MCF2L2, ADAM5, SP3P, H2BC13, LOC51145, NPFFR1, EDA, MTR, ANP32CP, KCNV2,
LOC100505960, ATP5PD, FAM224A, SLC34A1, NR5A1, RPL12, FTL, ZC3H7B, SLC5A12, IL4, SIVA1, HTR7P1, HLA-DRB4, ELK4, BMP5, MTG1, CPLANE1, CHMP4A, MASP1, INTS14, CDY1, H3-4, NDUFA2, PPIAL4A, IGSF9B,
PRKAA2, EPOR, AP4E1, MAML3, MC2R, SAGE1, FAM153A, TRAF2, VENTXP1, ZNF613, DNAI7, IL17A, ZBTB24, ZNF81, PCNX1, VHL, KIAA0408, NCR3, RPL7, TMED1, USP22, CATR1, DLX4, DTNB, RUNX2,
COX7C, PRKAR1B, MAPK4, STAG2, KLK15, RPL10A, ULK2, TECTA, KLHL29, SLC22A6, KRTAP9-9, PYGO1, DAB1, PAX4, AZGP1P1, MTMR7, PURG, OR7A17, RPS8, DMC1, ZIC4, FASLG, MTHFS, BAIAP2L2, TRMO,
TRMT9B, OR10H2, ZFP64, TACR1, ATP2B3, ID2B, FDFT1, NDUFB2, NKX6-1, MSH3, BORCS6, RBMY2FP, ARL15, SYCE1L, MAP2K7, BET1L, ARMCX4, SPO11, TAS2R16, TAS2R7, DNAH6, SLC14A2, BTNL2, HTR1F, GP6,
KLF17P1, CABP5, CCSER2, IFNA2, IL22, EPHB4, CRISP1, RPL5, TNK1, PCNX2, VEZT, PTGER3, LOC79999, OR1F2P, CHRNB3, GABARAPL3, TBR1, CPNE6, PTPRJ, GJC2, PLOD3, GLI2, KCNAB3, L2HGDH, HS3ST3B1
